Set: CPC015 A375 6H-sertraline hydrochloride-10.0
Species: Homo sapiens
Database: Enrichr library LINCS L1000 Chem Pert
Set type: genes differentially expressed after treatment with a drug or compound
Resource: https://clue.io/

Up-regulated or higher (49):
AASS, ABR, ACSF2, ADRB3, AKR1A1, APOOL, ATP2B1, ATP6V0A1, BCKDHB, CCKBR, CCT8L2, CCZ1, CLBA1, COPS8, COX7A2, CXCR5, CYCS, DNMT1, DST, EBNA1BP2, ERAL1, FRMPD4, GORASP2, HEATR1, IFT74,
IGHM, IL17RB, IL17RC, INVS, ITPR2, KATNA1, KAZALD1, KDM4C, LMX1B, NOTCH1, NRF1, OGG1, PLEKHH3, POLD4, PRX, PTK2B, RNF34, SFRP1, SIRT3, TBC1D1, TNK2, ZC3H7B, ZNF329, ZSCAN32

Down-regulated or lower (35):
ABHD5 ABHD6 AKR1C1 ALDOB ALX3 ANKRD12 APEH ARRB2 ASMT ATP9A ATXN7L1 BCAR3 BCL7A C1orf54 CAPN10 CASKIN2 CCP110 CD81 CEACAM1 CLDN7 CLN3 DDX19A DNAAF2 EP300 FGA
GOLGB1 HCG4 HTATSF1 IFNA2 ITGA2B NPAS2 RAMP2 REX1BD ZNF862 ZPBP
